BRD-K49669041_BX-912_A549_24_h_10_um
Homo sapiens, Harmonizome dataset LINCS L1000 CMAP Signatures of Differentially Expressed Genes for Small Molecules

Set type: small molecule perturbation
Association: gene-small molecule associations by differential expression of gene following small molecule perturbation
Measurement: gene expression by L1000 assay

Increased expression (56):
STAB1 H2BC5 FDXR ARPC1B NIBAN1 1060P11.3 ZDHHC11 REEP1 TFPI2 SULT1A1 KIAA0753 RFX5 ITGAM TNFSF13 ARHGEF3 EIF5A CYP4B1 LGALS3BP H2AC6 ABCC4 BTG2 ITM2A CTSW SPATA20 GJA1
GALNT11 PTN FLRT3 HSPB8 TNFAIP8 TNFSF10 NRIP1 SESN1 ZMAT3 ITGA3 TIGAR CDKN1A TUSC3 DDB2 FAS TARP TRIM22 PLCB4 PSMB8 GRIA2 ALDH3A1 TNFRSF10B CCL5 FOLR1 TNNT1
PHYH TNFAIP3 CXCL5 RPS27L DGLUCY CX3CR1

Decreased expression (50):
ABCC5 AEBP1 ALDOB ATAD2 BGN CDH3 CDKN2A CEBPD CEMIP COL1A2 COL3A1 COL5A1 CXCR4 DEPP1 DKK1 DKK4 FABP1 GINS2 HAL HLA-DRA KHDRBS3 KIF18B KNG1 KRT23 LEF1
LTF LUM MAN1A1 MCM4 MELK MMP12 MYB PDGFRA PLAT PLIN2 PROM1 PRSS3 RUNX1 S100P SERPINA3 SERPINA5 SERPING1 SYNE3 TAGLN TFAP2A TFRC TMEM176A TMEM176B TNC VTCN1
